# Markers Of Lateral Nucleus In Amygdala PMID22996553

Organism: Mus musculus
Source: Enrichr library HDSigDB Mouse 2021
Set type: gene signatures collected for Huntington's disease research
Resource: https://www.hdinhd.org/

Genes (20):
Ccdc3, Cenpf, Chrna7, Col24a1, Dcstamp, Frem3, Hspb3, Htr2a, Kcnh7, Lypd8, Nwd2, Ppp1r1c, Ptger3, Satb1, Slc30a3, Slc39a10, Spata18, Trim54, Tshz2, Twist2

Study: PMID:22996553
